Organism: Homo sapiens
Source: Harmonizome dataset Tahoe Therapeutics Tahoe 100M Perturbation Atlas
Set type: drug perturbation
Association: gene-drug perturbation associations by differential expression of gene following drug perturbation
Measurement: gene expression by RNA-seq

Increased expression (100):
- ADARB1 (adenosine deaminase RNA specific B1)
- EXT1 (exostosin glycosyltransferase 1)
- INTS6 (integrator complex subunit 6)
- SLC2A1 (solute carrier family 2 member 1)
- ZSWIM6 (zinc finger SWIM-type containing 6)
- FOSB (FosB proto-oncogene, AP-1 transcription factor subunit)
- MCL1 (MCL1 apoptosis regulator, BCL2 family member)
- EMP1 (epithelial membrane protein 1)
- HSP90B1 (heat shock protein 90 beta family member 1)
- PELI1 (pellino E3 ubiquitin protein ligase 1)
- CTBP2 (C-terminal binding protein 2)
- FNDC3B (fibronectin type III domain containing 3B)
- VEGFA (vascular endothelial growth factor A)
- VMP1 (vacuole membrane protein 1)
- TNFRSF21 (TNF receptor superfamily member 21)
- ABTB2 (ankyrin repeat and BTB domain containing 2)
- APLP2 (amyloid beta precursor like protein 2)
- SMAD3 (SMAD family member 3)
- ATXN1 (ataxin 1)
- SEPTIN9 (septin 9)
- DNAJC3 (DnaJ heat shock protein family (Hsp40) member C3)
- RND3 (Rho family GTPase 3)
- CYP3A5 (cytochrome P450 family 3 subfamily A member 5)
- PRKN (parkin RBR E3 ubiquitin protein ligase)
- PCBP2 (poly(rC) binding protein 2)
- ZC3HAV1 (zinc finger CCCH-type containing, antiviral 1)
- EEF1A1 (eukaryotic translation elongation factor 1 alpha 1)
- GMDS (GDP-mannose 4,6-dehydratase)
- PPP1R15A (protein phosphatase 1 regulatory subunit 15A)
- HIVEP2 (HIVEP zinc finger 2)
- TRIB1 (tribbles pseudokinase 1)
- RPL21 (ribosomal protein L21)
- GCNT3 (glucosaminyl (N-acetyl) transferase 3, mucin type)
- SGMS2 (sphingomyelin synthase 2)
- TUFT1 (tuftelin 1)
- VIM (vimentin)
- FAT1 (FAT atypical cadherin 1)
- EEPD1 (endonuclease/exonuclease/phosphatase family domain containing 1)
- IMMP2L (inner mitochondrial membrane peptidase subunit 2)
- RASEF (RAS and EF-hand domain containing)
- CEMIP2 (cell migration inducing hyaluronidase 2)
- ERRFI1 (ERBB receptor feedback inhibitor 1)
- ANXA1 (annexin A1)
- CATSPERB (catsper channel auxiliary subunit beta)
- NCOR2 (nuclear receptor corepressor 2)
- MAGT1 (magnesium transporter 1)
- SAMD4A (sterile alpha motif domain containing 4A)
- GBE1 (1,4-alpha-glucan branching enzyme 1)
- PRR5L (proline rich 5 like)
- ATP2A2 (ATPase sarcoplasmic/endoplasmic reticulum Ca2+ transporting 2)
- LAMA4 (laminin subunit alpha 4)
- IFIT2 (interferon induced protein with tetratricopeptide repeats 2)
- UBN2 (ubinuclein 2)
- SPTAN1 (spectrin alpha, non-erythrocytic 1)
- NFAT5 (nuclear factor of activated T cells 5)
- UACA (uveal autoantigen with coiled-coil domains and ankyrin repeats)
- EFNB2 (ephrin B2)
- TNS1 (tensin 1)
- NABP1 (nucleic acid binding protein 1)
- P4HA1 (prolyl 4-hydroxylase subunit alpha 1)
- TIPARP (TCDD inducible poly(ADP-ribose) polymerase)
- ARIH1 (ariadne RBR E3 ubiquitin protein ligase 1)
- RPL37A (ribosomal protein L37a)
- SEMA4A (semaphorin 4A)
- UBAP2 (ubiquitin associated protein 2)
- SFPQ (splicing factor proline and glutamine rich)
- FAM107B (family with sequence similarity 107 member B)
- NCEH1 (neutral cholesterol ester hydrolase 1)
- PLK2 (polo like kinase 2)
- ZFP36 (ZFP36 zinc finger CCCH-type)
- LARP1B (La ribonucleoprotein 1B)
- PLOD2 (procollagen-lysine,2-oxoglutarate 5-dioxygenase 2)
- GPRC5A (G protein-coupled receptor class C group 5 member A)
- CYSTM1 (cysteine rich transmembrane module containing 1)
- JMJD1C (jumonji domain containing 1C)
- GOLGB1 (golgin B1)
- KDM6A (lysine demethylase 6A)
- MYEOV (myeloma overexpressed)
- RPS3 (ribosomal protein S3)
- AREG (amphiregulin)
- AKAP9 (A-kinase anchoring protein 9)
- RIGI (RNA sensor RIG-I)
- KMT2C (lysine methyltransferase 2C)
- MARCHF3 (membrane associated ring-CH-type finger 3)
- EEF2 (eukaryotic translation elongation factor 2)
- MPZL3 (myelin protein zero like 3)
- OGT (O-linked N-acetylglucosamine (GlcNAc) transferase)
- LPP (LIM domain containing preferred translocation partner in lipoma)
- RPL3 (ribosomal protein L3)
- CLDN4 (claudin 4)
- CSNK1A1 (casein kinase 1 alpha 1)
- PDIA3 (protein disulfide isomerase family A member 3)
- PITPNC1 (phosphatidylinositol transfer protein cytoplasmic 1)
- B2M (beta-2-microglobulin)
- NEDD9 (neural precursor cell expressed, developmentally down-regulated 9)
- RPS17 (ribosomal protein S17)
- MYADM (myeloid associated differentiation marker)
- MYO10 (myosin X)
- POF1B (POF1B actin binding protein)
- AFF1 (ALF transcription elongation factor 1)

Decreased expression (100):
- TPT1 (tumor protein, translationally-controlled 1)
- RAD21 (RAD21 cohesin complex component)
- NDRG1 (N-myc downstream regulated 1)
- SCD (stearoyl-CoA desaturase)
- ATP1B1 (ATPase Na+/K+ transporting subunit beta 1)
- PGK1 (phosphoglycerate kinase 1)
- LYZ (lysozyme)
- FTH1 (ferritin heavy chain 1)
- ACTN4 (actinin alpha 4)
- NECTIN2 (nectin cell adhesion molecule 2)
- KRT18 (keratin 18)
- AHNAK (AHNAK nucleoprotein)
- TMEM123 (transmembrane protein 123)
- LOC112694756 (uncharaterized LOC112694756)
- TMSB10 (thymosin beta 10)
- CD2AP (CD2 associated protein)
- S100A6 (S100 calcium binding protein A6)
- GAPDH (glyceraldehyde-3-phosphate dehydrogenase)
- SQSTM1 (sequestosome 1)
- ITPKC (inositol-trisphosphate 3-kinase C)
- TXNRD1 (thioredoxin reductase 1)
- RRBP1 (ribosome binding protein 1)
- PLAUR (plasminogen activator, urokinase receptor)
- ACACA (acetyl-CoA carboxylase alpha)
- LOC102724023 (glutamine amidotransferase class 1 domain containing 3B)
- ZMYND8 (zinc finger MYND-type containing 8)
- NF1 (neurofibromin 1)
- SMURF1 (SMAD specific E3 ubiquitin protein ligase 1)
- TM9SF3 (transmembrane 9 superfamily member 3)
- B4GALT5 (beta-1,4-galactosyltransferase 5)
- EPS8 (EGFR pathway substrate 8, signaling adaptor)
- PAN3 (poly(A) specific ribonuclease subunit PAN3)
- GARS1 (glycyl-tRNA synthetase 1)
- ZNF292 (zinc finger protein 292)
- PARP4 (poly(ADP-ribose) polymerase family member 4)
- ACTG1 (actin gamma 1)
- PTMA (prothymosin alpha)
- ARL6IP1 (ARL6 interacting reticulophagy regulator 1)
- MUC13 (mucin 13, cell surface associated)
- RNF213 (ring finger protein 213)
- PIK3C2A (phosphatidylinositol-4-phosphate 3-kinase catalytic subunit type 2 alpha)
- FRY (FRY microtubule binding protein)
- SLC7A1 (solute carrier family 7 member 1)
- ABCC3 (ATP binding cassette subfamily C member 3)
- NSMCE2 (NSE2 SUMO ligase component of SMC5/6 complex)
- HSPD1 (heat shock protein family D (Hsp60) member 1)
- ARF1 (ARF GTPase 1)
- CD164 (CD164 molecule)
- MYO6 (myosin VI)
- KLF5 (KLF transcription factor 5)
- WDR45B (WD repeat domain 45B)
- SLC38A1 (solute carrier family 38 member 1)
- ARFGEF2 (ARF guanine nucleotide exchange factor 2)
- CANX (calnexin)
- GCC2 (GRIP and coiled-coil domain containing 2)
- GFPT1 (glutamine--fructose-6-phosphate transaminase 1)
- JUN (Jun proto-oncogene, AP-1 transcription factor subunit)
- KPNB1 (karyopherin subunit beta 1)
- PTPN12 (protein tyrosine phosphatase non-receptor type 12)
- GNPDA1 (glucosamine-6-phosphate deaminase 1)
- WASF2 (WASP family member 2)
- KLF3 (KLF transcription factor 3)
- MAL2 (mal, T cell differentiation protein 2)
- PABPC1 (poly(A) binding protein cytoplasmic 1)
- BIRC6 (baculoviral IAP repeat containing 6)
- TM4SF4 (transmembrane 4 L six family member 4)
- EIF3H (eukaryotic translation initiation factor 3 subunit H)
- KRT19 (keratin 19)
- NAMPT (nicotinamide phosphoribosyltransferase)
- MMP7 (matrix metallopeptidase 7)
- FOXP1 (forkhead box P1)
- ID1 (inhibitor of DNA binding 1)
- HSP90AB1 (heat shock protein 90 alpha family class B member 1)
- PTPRK (protein tyrosine phosphatase receptor type K)
- SPINT2 (serine peptidase inhibitor, Kunitz type 2)
- SOX4 (SRY-box transcription factor 4)
- HDLBP (high density lipoprotein binding protein)
- MKI67 (marker of proliferation Ki-67)
- TMSB4X (thymosin beta 4 X-linked)
- LDHA (lactate dehydrogenase A)
- FTL (ferritin light chain)
- PIAS1 (protein inhibitor of activated STAT 1)
- TPM4 (tropomyosin 4)
- RPLP1 (ribosomal protein lateral stalk subunit P1)
- RAB7A (RAB7A, member RAS oncogene family)
- ZBTB20 (zinc finger and BTB domain containing 20)
- TAF15 (TATA-box binding protein associated factor 15)
- GNB1 (G protein subunit beta 1)
- ARPC2 (actin related protein 2/3 complex subunit 2)
- ABLIM1 (actin binding LIM protein 1)
- TJP1 (tight junction protein 1)
- TAX1BP1 (Tax1 binding protein 1)
- RAB2A (RAB2A, member RAS oncogene family)
- ERO1A (endoplasmic reticulum oxidoreductase 1 alpha)
- CAMK2D (calcium/calmodulin dependent protein kinase II delta)
- S100A10 (S100 calcium binding protein A10)
- LGALS4 (galectin 4)
- NIBAN2 (niban apoptosis regulator 2)
- TFRC (transferrin receptor)
- PARP14 (poly(ADP-ribose) polymerase family member 14)

Set: Lipoic acid_HT-29
Lipoic acid perturbation in HT-29 cell line (Tahoe Therapeutics)
